Organism: Homo sapiens
Source: CM4AI KOLF21J CRISPRi Gene Perturbation Atlas, Harmonizome

Up-regulated genes (287):
ABCA10, ABCC11, ACADL, ACKR3, ACOT1, ADGB, ADGRF4, ADGRG1, AGAP2, AGBL3, AGO3, AHSG, AKR1D1, ALDH3A1, ALG8, ALPG, AMIGO1, AMN, AMPD1, ANGPTL8, ANKRD30B, APOBEC1, AQP8, ARGFX, ARHGAP18,
ARHGAP20, ARMH2, ARPP19, ASB10, ASTL, ATG9B, AURKC, BAHCC1, BNC1, BTLA, BTN1A1, BTNL8, C10orf105, C19orf44, C2orf72, CAPN14, CBLIF, CCER2, CD6, CD79A, CDH13, CDH5, CDK11B, CDK12, CDS2,
CEACAM8, CERCAM, CFAP73, CHRNA4, CIMAP1D, CIMIP2B, CKAP4, CKM, CLEC12A, CLEC3A, CLEC4A, CLEC4D, CLSTN1, CMIP, CNNM1, CNTN5, COL4A5, COX18, CRACDL, CRHR1, CST7, CTAGE4, CXCL16, CYS1, DAB2,
DBH, DEFB116, DIO1, DIS3, DMRT2, DNAJC28, DRGX, EBI3, EGR2, EMILIN3, ERRFI1, F7, FAM90A1, FBF1, FBXW7, FCER2, FCN3, FGGY, FMO1, FOXJ1, FZD3, GABRR1, GCNT7, GJA4, GPR55,
GPRC5A, GRID1, GRID2IP, GTF2A1L, GZMM, HAS1, HBA1, HES3, HP, HTR3E, HYPK, IGF1, IGFBP7, IL31RA, IL5, INCA1, INF2, IZUMO3, KASH5, KCNA1, KCNE2, KCNE4, KCNG1, KCNK9, KIF12,
KIF15, KIF2A, KLF6, KLHL25, KRT17, KRTAP5-11, L3MBTL4, LAMP3, LANCL3, LBP, LILRB3, LIPH, LRRIQ4, LRSAM1, LY6G6C, MARCOL, MATCAP2, MDGA1, METAP1D, METTL24, MICAL2, MRC1, MROH5, MRS2, MUC12,
MUC19, MYEOV, MYRFL, NCOA2, NDRG1, NEK5, NFAM1, NFYA, NID2, NLRC3, NLRP6, NME5, NME9, NOTUM, NPIPA7, NPIPB15, NR1I3, NR2C1, NR4A2, NR4A3, NRAP, NUDT18, NUF2, OAS1, OCM,
OGFOD3, OR14A16, OR4D9, OR52A1, OR52N2, OTOF, OVOL1, P2RX1, PAPOLG, PAQR8, PARP15, PCDH8, PCDHB6, PCDHGA7, PCDHGC3, PDIA4, PEA15, PGR, PHF19, PHRF1, PIGZ, PIPOX, PODNL1, POU3F2, PPP1R14C,
PPP1R14D, PPP2R5E, PRB2, PRKD3, PRKN, PRMT5, PRMT7, PRR33, PSRC1, PTCRA, PTH2, PXN, PYDC1, QRFP, RAG1, RBM47, RD3, RNF222, RRH, RRN3, SAMD11, SCN11A, SCNN1G, SERPINB11, SFTPD,
SH3TC2, SLC22A4, SLC23A3, SLC25A41, SLC26A2, SLC5A2, SLC6A13, SLC6A4, SLC7A1, SMPD1, SNAI2, SOAT2, SORT1, SOS1, SOX18, SPAG8, SPATS1, SSTR1, STON1, SYCE3, SYNPO, TAPBPL, TCP11, TEX36, TEX48,
TFEC, TFR2, TGM3, TMEM217, TMIGD1, TMPPE, TOMM20L, TP53TG5, TPBG, TPTE, TREM2, TRPC5OS, UBE2QL1, UGT1A6, UPK3A, VCAN, VEGFC, VPREB3, VSIG10L2, VSTM5, WDR17, WDR75, WFS1, XPNPEP2, YAP1,
ZBED6, ZBTB10, ZC3H12D, ZDHHC15, ZFAND4, ZFP62, ZNF234, ZNF239, ZNF358, ZNF541, ZNF649, ZNF703

Silenced gene: TEX10
